Organism: Homo sapiens
Source: Enrichr library LINCS L1000 Chem Pert
Set type: genes differentially expressed after treatment with a drug or compound
Resource: https://clue.io/

Up-regulated or higher (209):
GLUL, VTCN1, GPNMB, C1RL, FEZ1, PINK1, KYNU, DEPP1, SH3BGRL, AHNAK, MYO1D, RAB5B, PHF20, H1-0, GBP2, OPTN, CDIPT, CAMLG, WDR45, GADD45A, FOXN3, SFXN3, H2AC6, IGF1, MMP7,
SGK1, NPC2, TNS3, ADIRF, RARRES1, STC1, SNCA, ABHD4, TNXB, SLC31A2, LMOD1, FOLR1, RIOK3, GHR, GPRC5B, CFB, GPX3, F13A1, PLPP3, CFH, TMEM140, PLIN1, NBR1, PBXIP1, CAPG,
APOD, H2BC5, GATA3, SNHG32, ADAM28, VNN1, AKR1C1, TCEAL4, CIRBP, FOXO3, FBLN1, ATP9A, BTG1, ADIPOQ, PPL, LGALS3, CCNG2, TNFAIP2, SELENOP, TNFSF10, CITED2, DYNLT3, PAPSS2, C1R, MXI1,
CD59, EGFR, JUP, HSD17B11, TNS1, TUBA1A, ARMCX6, SAT1, FABP4, TSC22D3, CFD, CD55, ST6GALNAC2, GAA, PLA2G2A, FOXO4, DIAPH2, RTL8C, CSTA, ABCA8, C1S, GRN, LAMP2, CD99, CRYAB,
SDCBP, SESN1, LRP10, CCPG1, ORAI3, CTSS, GSN, FHL1, VCAM1, PTK2, FAXDC2, ZBTB16, ARMCX3, POLD4, TXNIP, TPM1, CHIC2, PSAP, VAT1, HMOX1, LEPROT, IGBP1, ITM2B, RASGRP1, AKR1C2,
MFGE8, DEFB1, SCPEP1, ARMCX1, SYNE2, SERINC1, WBP2, CXCR4, NCF2, ANGPTL2, ALDH6A1, FZD7, WDTC1, TFPI, SEMA3C, TYROBP, RETREG2, FXR1, WDR13, FOXO1, NDRG1, RAB13, KLHL24, MFAP5, FTH1,
MARCHF8, CCN5, IDS, SLC7A7, EFEMP1, ERBB3, BNIP3L, SPSB3, KLF9, EPS8, RELN, WIPI1, PLAAT3, RNASE4, HBP1, F11R, RGS2, H2AC25, YPEL5, LXN, VCAN, DCN, TNIP1, EZH1, SLC35E2B,
LTBP1, MAFF, SOX4, CALCOCO1, ADH1B, TIMP2, DNAJB2, CD163, SERPINA3, C14orf132, NFIL3, IFITM1, GABARAPL1, DDAH2, MAGED2, GPX4, NFE2L1, HLA-E, PIK3IP1, PNRC1, TPP1, NUPR1, RRAS, TFPI2, SLC38A2,
IRS2, RAB9A, SOD2, CBLB, CTSK, SLC1A1, GADD45B, LEPR, SERPINF1

Down-regulated or lower (153):
ABCE1, ABCF2, AMD1, AQP3, ATP1B1, ATP5MC1, BAG2, BAZ1A, BOP1, C1QBP, CACYBP, CCNA2, CCND1, CCT5, CD320, CDC25A, CDC6, CDH2, CDK1, CSE1L, CSRP2, CTPS1, CXCL1, CXCL8, CYCS,
DBF4, DKC1, DLC1, DNAJA1, DPH2, DTL, DUSP2, EGR3, EIF1AX, EIF2S1, EIF4E, EIF4EBP1, ELOVL6, EMG1, EREG, EXOSC2, EZH2, FAM216A, FEN1, FKBP11, FOSL1, GAL, GART, GINS1, GINS2,
GLIPR1, GLS, HBEGF, HNRNPD, HSP90AA1, HSPD1, HSPE1, HSPH1, IARS1, IFRD2, IL1B, KIF20A, LAMP5, LBR, LEF1, LIG1, LMNB1, LRP8, MAK16, MALL, MAP2K3, MCM10, MCM3, MCM4, MCM5,
MCM6, MCM7, MLEC, MRTO4, MTCL1, MTHFD2, MYBL2, MYCBP, NET1, NETO2, NME1, NOLC1, NOP16, NOP56, NRG1, NUP205, NXT1, ODC1, PAICS, PARP1, PCLAF, PCNA, PDSS1, PFAS, PGC,
PHGDH, PHLDA1, PHLDA2, PITX1, PKIA, PNN, PNO1, PNP, POLE2, POLR1G, POLR3G, POLR3K, POSTN, PPIF, PPRC1, PRMT1, PRPS1, PSAT1, PTPRN2, PUM3, PUS7, QDPR, RANBP1, RBM25, RFC3,
RGS4, RRM2, RRS1, S100A2, SCGB2A1, SDF2L1, SHCBP1, SLC25A32, SLIRP, SNRPD1, SNRPG, SRM, SRSF2, SRSF3, SRSF7, TCERG1, TFF3, TFRC, TIMM8B, TIPIN, TMEM97, TRA2B, TRIP13, TSR1, TYMS,
WDR77, YRDC, ZWINT

Gene set: LJP006 MCF10A 24H-GSK-2126458-1.11
